# BI-78D3_SW 1088

Organism: Homo sapiens
Source: Harmonizome dataset Tahoe Therapeutics Tahoe 100M Perturbation Atlas
Set type: drug perturbation
Association: gene-drug perturbation associations by differential expression of gene following drug perturbation
Measurement: gene expression by RNA-seq

BI-78D3 perturbation in SW 1088 cell line (Tahoe Therapeutics)

Increased expression (100):
COL6A3, ERRFI1, SOD2, CXCL8, IGFBP3, HYCC1, B2M, TRIO, ELL2, FTH1, MAP1B, FN1, FAM13A, PLOD2, ZNF395, CD44, ARRDC3, STC1, ZSWIM6, MT2A, FNDC3B, GLS2, PKM, ATP13A3, ITGB1,
PDIA3, CALD1, PHLDA1, ABL2, MYO10, LDHA, IL6ST, MSN, LRRFIP1, MYH9, IL6, FRMD6, IGFBP7, KYNU, SMAD3, AKAP12, HIVEP2, TNS3, VEGFC, YWHAZ, TRA2A, GOLGA4, HNRNPC, ANXA2, CDK6,
MATR3, WNT5A, ESYT2, HSP90AB1, MEF2A, GBE1, RAB8B, NAV1, RTN4, LOX, COL1A2, KMT2E, ANO6, NAMPT, GLIS3, UBR5, UBE2H, RUNX1, CALU, SERPINE1, CAPZA2, LOXL2, ATP2B1, JUN, SERINC3,
RLF, IFRD1, SYNJ2, TGFBR1, NR3C1, ROBO1, PALM2AKAP2, NRXN3, FAT1, LPP, ITGA5, ENO1, AKAP13, TIMP3, CRIM1, MYO1E, AUTS2, RND3, RNF145, LIMS1, CAV1, ETS1, AFF4, SLC2A3, SPTBN1

Decreased expression (100):
HLA-B PTMA HSPA5 HSP90B1 TPT1 VIM TMEM158 FTL TGFBI RRBP1 S100A10 HM13 COL1A1 RPS23 FKBP10 CAVIN1 VDAC1 P4HA2 WSB1 RPL19 ANKHD1 SPDYA RPS13 YWHAB GCC2
RPLP1 RPL37 COL7A1 RPS6KC1 THOC2 NKTR COL6A2 RPL27A TPM4 RPL31 TMSB10 OGA RPL35A ANKRD11 MAP4 HLA-C TMEM41B AOPEP TTC17 IFIT2 CAPN2 TBCA LMNA TRPC4AP COL6A1
COL5A1 SELENOK SNX14 RPS24 AEBP2 RPS3 PCNX4 CBFA2T2 FLOT1 SRBD1 SEMA3A NOP56 VCP CWF19L2 TNPO1 FNBP4 MAP3K2 STC2 RPL13A STAU1 RPS29 N4BP2L2 SAR1A AK1 RALY
ERC1 PTPRN2 COG5 CEP290 PUM3 LUC7L3 FAF1 POTEF NUP98 SHLD2 MYL12A XPOT ARL6IP1 CAP1 GPR173 RPL38 TMEM14B PHKB RPS8 DIP2A SPAG16 CFAP73 MGRN1 PACS1 SPARC
